# Mitocpr Surveillance Mitochondria Import GSE96726 1

Organism: Homo sapiens
Source: Enrichr library RNAseq Automatic GEO Signatures Human
Set type: genes differentially expressed between conditions of a GEO RNA-seq study

Up-regulated or higher (250):
SFMBT2, SFXN3, MAML3, AMMECR1, ANK2, SNTA1, CERCAM, ADD2, ADAM12, TSPAN4, TRABD2A, BCAM, SOCS2, XPOT, ATOSB, RUNX3, GSTO1, APOL6, NAP1L1, SH3TC1, ECM2, EEF1A2, IRS1, SDC1, MOB3B,
NECTIN2, SYNGR1, FBXO27, SOCS6, CD81, RPL36A, CYP2S1, TGFB1, PHLDA1, EBF4, MRPS16, GPRIN3, DNMBP, PAQR5, OGT, DSP, VLDLR, ANP32B, SLC44A1, RAB27B, NPIPA1, PLXNA2, SCARF2, ADRA1D, ARHGAP21,
PKN1, PPP1R26, TSPOAP1, DSEL, EIF4EBP1, ASPNAT, ASS1, NRGN, IARS1, MAPK11, MATK, ANTXR1, SAP30L, ITPRIP, SH3RF3, PTN, TEX10, PPP1R3C, EMILIN2, ASNS, ALDH16A1, CRMP1, ETHE1, CLTCL1, CEP112,
MEGF6, EDNRA, EPGN, IL4R, CNTNAP3B, MAGEA1, GATA2, AR, NPTX1, COPZ2, MARS1, NIBAN1, NR1D2, SIAE, TIMP1, COMMD3, RP11-1212A22.4, MTHFD2, VIM, CAPRIN2, GDA, CPEB1, EFEMP1, GPRC5C, ADM2,
MSX2, ALDH2, PSAT1, LGALS1, FZD8, SLC12A7, WSCD1, KCTD16, CYTH1, NGEF, DHX32, SLC1A5, ZFYVE28, TNNT1, JOSD1, UHRF2, OSBP2, TYSND1, N4BP3, DNAJC1, HIKESHI, FZD4, STK32B, PLEK2, PNMA2,
KCNMA1, SLC25A37, DNER, SULF2, AC016708.2, SPATA20, RNH1, PRAG1, CYP26B1, HTRA3, RGS10, GARS1, C9orf40, STMN3, PIP5KL1, SHMT2, BCAS4, TBX1, LAMA3, LUZP2, MFHAS1, CHCHD10, CITED4, MRPL17, C5orf15,
C19orf48P, FAM43A, PCK2, MXRA7, TIMP2, HOMER3, FHL2, SPHK1, WDR54, ABCA8, CEBPG, PBK, IGFBP2, KCNG1, AGPAT2, SEPTIN5, DBNDD2, TFAP2C, SLF2, LRP3, RIMS1, KCTD15, ZNF385A, KREMEN2, GAA,
CAST, HYAL1, PRNP, PDGFB, HOXD8, TUSC3, KLHL26, SRGN, FHIP2B, RGS11, CADM1, CERS1, THBS3, HR, FMNL3, TXNDC15, RASIP1, SEZ6L2, SNX30, DMKN, PLEKHO2, CREM, CAPG, DDR2, MTCL1,
DENND5B, HLTF, TGFBR1, DUSP4, PCDHGA7, TNXB, GSTO2, PTPRG, COX6B2, EIF2S2, MCTP2, TBX3, THY1, CARS1, GALK1, GRAMD1B, ANKS6, SLC2A3, IGFBP6, FYN, ALG2, GYG2, ALDH1L2, ME3, PPP1R14C,
JPH3, ENOSF1, ETFB, GPR162, CYP24A1, METRN, ERLEC1, HOMER2, FOXD1, ISOC2, CSGALNACT1, PKIG, FSTL4, RASSF8, F12, PRKCA, GPX3, PRKCE, CARD19, RAB5IF, WDR17, HIP1, MRPL30, KLF4, OBSL1

Down-regulated or lower (250):
BSDC1, MRAS, CRYZ, INCENP, CTTNBP2, IGSF10, CDH6, GNL2, INA, PUM1, SRSF4, PPL, PEAK1, SKP2, LOXL1, UTP11, TLCD4, DCBLD1, DZIP1, ESRP2, SLC16A1, PDLIM1, HLA-A, SLC2A1, IFI44L,
MICOS10, ODF2L, ZMPSTE24, CDC42, MT-CO1, MAP7D2, NIPBL, KDM1A, TGFBI, KRT8P36, CAPRIN1, MT-CO3, MRPL49, TAP1, STAT3, CCL2, STOM, SPEG, DHCR24, OXCT1, DOCK7, FNDC1, CAPZB, RSF1, AK4,
PEG10, DHCR7, FSTL1, CACNA2D1, ABTB2, DNM1, ELOA, MRPL21, HLA-B, COL14A1, CDKN1C, LUM, KITLG, PPP6R3, MT-CO2, CLCC1, HSD17B12, GJA1, CMPK1, CNN3, LXN, GBP2, GANAB, SELENOF, PRKACB,
GPSM2, LYPLA2, GNG12, GPBP1L1, FADS2, GLS, HIPK3, MAGI1, ITGB8, PPME1, MT-ND2, SYNC, RBBP4, RTN3, RPS6KB2, MARCKS, SULT4A1, S100A16, KLF5, TGFBR3, TMEM179B, ALDH1A2, KRT18, ONECUT2, FASN,
SYVN1, CA5A, HOXA11, SRD5A1, C6orf132, C2CD3, CAPZA1, PKM, NMB, DNAJC8, KLHL29, TAX1BP1, DST, CDC50A, NHSL3, ITGA11, ARFGEF3, OTULINL, GOPC, HOXA13, HNRNPUL2, COMMD9, PPT1, AGL, AK2,
PIEZO1, NEFH, GOLIM4, SERBP1, NOTCH2, PSMB2, MTA2, LDHA, CDA, PLBD1, MUC1, TYW3, C5orf22, SF3A3, LPIN1, NUMA1, AKIRIN1, STAC2, CSDE1, SLC71A1, PIK3R3, INPPL1, LRP8, PCBP4, APIP,
RNF150, GREM1, MT-ATP6, DPYSL3, COL4A4, HOOK1, RAB6A, WDR70, PDE2A, ARHGEF5, JPH2, PKN2, KRT8, SNX7, AOX1, GSTP1, ATP6V0B, ATP2B4, TMED5, NSF, C4BPB, DENND2B, EIF4G3, LRRC40, LEPR,
ANKS1A, FADS3, ABCA3, SASH1, FDPS, CD46, NDUFS5, GPC5, COBLL1, TTF2, SERINC1, SPTBN2, YBX1, TMEM109, PRPF38A, PPP1CA, KPNA6, MTRNR2L8, SIKE1, NRAS, CAP1, ABCD3, C1orf198, POMT1, HSPG2,
MT-ND4, AHCYL1, TRAFD1, SNRNP40, PRUNE2, OSBPL9, EEF1GP1, JAZF1, RNF11, MBNL2, NFYC, POLR3C, CDR2, MKNK1, ATP5PB, PRMT6, MAN1A2, MAGI3, ROBO1, PCSK9, MCC, MIER1, TEK, TACSTD2, NPNT,
TXLNA, DDB1, YTHDF2, NQO1, PLSCR4, KIF2C, RP11-371A22.1, GLB1L2, MT-ND3, RCN1P2, SPCS2, PDHX, GPC1, UCP2, SLC35D1, RTCA, NDFIP2, LRRC8B, OXSR1, MACROD1, SLC29A2, C11orf98, PRDX1, GNAI3, PRDM2

Study: GSE96726
